Gene list: CRCGN015_MCF10A.TP53.M_24H:O17
Species: Homo sapiens
Database: Harmonizome dataset Carcinogenome Chemical Perturbation Carcinogenicity Signatures
Description: 5-nitroacenaphthene 32.8 um perturbation at 24 h in MCF10A.TP53.M (Carcinogenome)
Set type: small molecule perturbation
Association: gene-small molecule perturbation associations by differential expression of gene following small molecule perturbation
Measurement: gene expression by L1000 assay

Increased expression (58):
ZNF586, RELB, ZNF134, KDM5D, EIF1AY, DDX3Y, ACAA1, ZNF587B, ZFY, USP9Y, ZNF419, NRIP3, PLEKHJ1, UTY, ZNF551, APBA3, PACSIN3, PCK2, ZNF268, NAT10, DDX43, ACLY, ZNF222, BCL3, ZNF544,
IFIT5, WDR43, CCDC85B, AQP4, EXOSC5, ARSJ, INPP5E, ZNF304, ZNF154, ZNF671, TRAPPC6A, ZNF22, UBE2M, GAS2L1, HSD17B11, R3HDM4, RBMY1J, TBC1D17, HOXB13, TTC27, UBAC1, MYBPC1, SPIB, UBA6, FASTKD2,
ZNF211, ZNF548, CARM1, CTDSP1, ETNPPL, FBXO46, ZNF350, ZNF587

Decreased expression (30):
- HSPA1A (heat shock protein family A (Hsp70) member 1A)
- TSPAN4 (tetraspanin 4)
- ITFG1 (integrin alpha FG-GAP repeat containing 1)
- PCNA (proliferating cell nuclear antigen)
- NRIP1 (nuclear receptor interacting protein 1)
- CLTB (clathrin light chain B)
- COTL1 (coactosin like F-actin binding protein 1)
- ITGAE (integrin subunit alpha E)
- SMC1A (structural maintenance of chromosomes 1A)
- ANKRD10 (ankyrin repeat domain 10)
- TUBA4A (tubulin alpha 4a)
- CSK (C-terminal Src kinase)
- UBA1 (ubiquitin like modifier activating enzyme 1)
- DDRGK1 (DDRGK domain containing 1)
- KDM6A (lysine demethylase 6A)
- CD320 (CD320 molecule)
- P2RX5 (purinergic receptor P2X 5)
- ITGAL (integrin subunit alpha L)
- TIPARP (TCDD inducible poly(ADP-ribose) polymerase)
- FUT8 (fucosyltransferase 8)
- HSPA1B (heat shock protein family A (Hsp70) member 1B)
- IDH3B (isocitrate dehydrogenase (NAD(+)) 3 non-catalytic subunit beta)
- GPX3 (glutathione peroxidase 3)
- KDM5C (lysine demethylase 5C)
- SLC37A1 (solute carrier family 37 member 1)
- TMEM131 (transmembrane protein 131)
- CDKN2AIP (CDKN2A interacting protein)
- PANK2 (pantothenate kinase 2)
- SNRPB (small nuclear ribonucleoprotein polypeptides B and B1)
- TMEM230 (transmembrane protein 230)
